Gene list: KIN001-043
Species: Homo sapiens
Database: Enrichr library LINCS L1000 Chem Pert Consensus Sigs
Set type: genes differentially expressed after treatment with a drug or compound
Resource: https://maayanlab.cloud/sigcom-lincs/#/Download

Up-regulated or higher (240):
ABCB6, ABCE1, ABHD6, ADIPOQ, ADORA2B, AGT, AHCY, AHCYL1, AHNAK2, AKR1B10, AKR1C1, AKR1C2, AKR1C3, ALDH1A2, ALDH3A1, ALG5, AREG, ARHGEF2, ARL4C, ASNS, ASS1, ATF4, BAG2, BHLHE40, C3,
CA12, CBS, CCL2, CCL20, CCNB1IP1, CDCP1, CFAP298, CFI, CHAC1, CHCHD3, COL14A1, COL15A1, COMP, CPA3, CSTA, CXCL14, CXCL3, CXCL5, CXCL8, CYP1B1, DACH1, DCLK1, DCT, DDIT4, DDX21,
DDX39A, DHRS2, DKC1, DLD, DUS1L, EDEM1, EEF1D, EIF2S2, EIF4EBP1, EIF6, EPHA3, EPHX1, ERAP2, EREG, ESR1, EXOSC8, EYA2, FAH, FAP, FAS, FASN, FASTKD1, FBL, FKBP14, FLAD1,
FOSL1, FRZB, FTSJ1, FXYD5, GATA3, GDF15, GGCT, GNL3, GPI, GPNMB, GRB10, GREM1, GRIA2, GUCY1A1, HDDC2, HK2, HOXA10, HP, ID1, IER3, IGF1, IGFBP6, IL6, IMPDH2, IPO5,
ITPR3, KCNJ15, LAMB1, LAPTM4B, LGALS3BP, LIF, LRIG1, LTF, MAK16, MAL, MAPKAPK3, MET, MID1IP1, MLPH, MMP12, MMP3, MMP7, MOCOS, MPZL2, MRPL15, MRPS30, MUC16, MXRA5, NAT10, NFKBIA,
NME1, NOC3L, NOP16, NOP56, NPM3, NRIP1, NTRK2, NXT1, OXA1L, PABPC4, PAK1IP1, PAXIP1, PCDH9, PCK2, PCOLCE, PDHA1, PER2, PFDN2, PFKP, PGAM1, PHGDH, PHLDA1, PID1, PIK3R1, PITX1,
PJA1, POLR1C, PPIF, PPRC1, PRAME, PRDX2, PROSER1, PSAT1, PSMB8, PTGES, PTGFR, PTGS2, PUM3, PUS1, PUS7, PYCR1, RCBTB2, RCHY1, RCN1, REG3A, RELB, RGCC, RHOBTB3, ROBO1, RPL10,
RRP1B, RRS1, RSL1D1, S100A2, SAMM50, SCD5, SCEL, SERPINA1, SHMT2, SLC19A2, SLC1A4, SLC25A15, SLC25A32, SLC39A8, SLC3A2, SLC7A1, SLC7A11, SLC7A5, SLPI, SNAI2, SORD, SPP1, SRM, SS18L2, SSRP1,
STC1, STC2, STEAP3, SUV39H1, SYBU, TAPBP, TCEA1, TDO2, TFPI2, TIMCC, TIMM13, TIMM9, TIPARP, TKT, TMEM43, TNC, TNFAIP6, TNFRSF10B, TPSAB1, TPSB2, TRIB3, TRIM16, TRMT1, TSHR, TSKU,
TTC3, UBE2E1, UBE2G2, UCHL3, UFM1, UPP1, UTP14A, VAT1, VEGFA, VLDLR, WDR3, WFDC2, XBP1, XPOT, ZNF593

Down-regulated or lower (245):
TNNT1, CCNG2, GSTM3, CBLB, ADI1, ERBB2, CRIPT, WDTC1, EIF5A, HSPA6, SCPEP1, HMGCS1, CD151, ATP6V1D, PBLD, RAB5B, CHIC2, KLHL21, EFHD1, CRIM1, PEG3, SGK1, EFNA1, STMN1, SERPINE1,
PINK1, INPP5F, CX3CR1, TNFSF10, RPS4Y1, GABARAPL2, IFI27, CENPU, CDKN1B, MYL9, HERPUD1, KLF2, NDC80, HECA, STX7, FDFT1, APOD, ACSL3, DNAJB2, ARID5B, SELENOP, TUBA1A, UGCG, IGF2BP2, DPYSL2,
FUT8, ERBB4, PAPSS2, APOBEC3B, PDCD4, GNS, ATAD2, KLHL24, FKBP5, CYBB, RCOR1, EFEMP1, LDOC1, YPEL5, ENC1, MAOB, CD46, MYO6, TXNIP, NEK7, ISG20, MT1E, TMEM59, FAM114A1, CCDC28A,
CD55, RRAS, KIF2C, JUP, PRKAR2B, UCHL1, ASPM, CARHSP1, CSF2RB, CA2, TPM2, PADI2, FILIP1L, DAPK1, DLGAP5, IRF7, MT1H, RRAS2, SLC12A2, TFPI, PBXIP1, PNRC1, PROM1, CXCL9, BCAS1,
ACP2, BAG3, MICAL2, HSPA1A, SPINT2, HSPA8, OXTR, CITED2, ADGRG6, DNAJB4, PHLPP1, KRT14, PTGER4, KIAA0513, RNMT, PLBD1, KIF20A, PHACTR2, GADD45B, DUSP6, CD9, DLK1, PLSCR4, KDM3A, KLK5,
HEPH, REEP1, FCER1G, TUBB6, RGS2, TAGLN, RAD51AP1, IGFBP2, SQLE, NRGN, JAK2, ATG2A, MT1M, PIK3IP1, MXRA7, FZD2, CKS2, CAST, COL5A2, GSTA1, PEG10, RAP1GAP2, CD93, FN1, HBP1,
PRSS23, HSPA2, SMURF2, GRN, LBH, SYNM, HSPB1, POLE2, NREP, SAT1, ULK2, CRYM, TPM1, DDAH1, KDM5A, CCNB2, MSMO1, TLR4, TLE4, FXYD3, CCN2, MICB, TUBB2A, ARHGAP29, PRF1,
CALCOCO1, ACAT2, MT1F, BTG1, MT2A, GABARAPL1, IFI6, FSTL1, SEC14L1, GALC, HMMR, HSD17B2, KCNJ2, CREBL2, TSPAN13, LXN, FKBP1B, AMIGO2, NEDD9, PIN1, IGF1R, AAMDC, KCTD12, JCHAIN, TUFT1,
DEPP1, MT1X, TFDP2, SLC38A2, RGS4, TNFSF4, ACOT7, MICU1, HACD3, FOXO4, PPP1R12A, CCL5, VNN1, VCL, IDI1, EAPP, TCN1, IRF8, NCAPG, AZGP1, HOPX, KLHDC2, MT1G, IRS2, EIF1AY,
KIF14, FBP1, FGL2, NBR1, RNF103, CST3, SLC24A3, MT1HL1, TMSB15A, LIMA1, KRT5, TTK, SNX10, DNAJC6, FBXO21, PCLAF, INSR, TMEM50A, BNIP3L, GAS1
